# LJP006 HME1 24H-BMS-387032-3.33

Organism: Homo sapiens
Source: Enrichr library LINCS L1000 Chem Pert
Set type: genes differentially expressed after treatment with a drug or compound
Resource: https://clue.io/

Up-regulated or higher (160):
ACAT2, ACKR3, ACOT7, ADA2, ADAMTS1, ADCY7, ADD3, ALDH1A2, ALDH2, ALDH5A1, ALDOC, AMFR, ANO1, ANXA4, AOC1, AOX1, AQP1, ATF3, BSCL2, BTG2, CCL20, CCL8, CD320, CD4, CD46,
CD84, CFD, CLEC7A, CLIC2, CLU, COG5, COL1A1, COL3A1, CREB1, CRNN, CRP, CTSO, CTTN, CXADR, CXCL10, CXCL2, CXCL8, CYB5A, CYBB, DIRAS3, DMXL2, EGR1, EIF5A, EPHX1, FABP6,
FBP1, FGL2, FGR, FMO2, FOS, FOSB, GAGE3, GALNS, GC, GGH, GLT8D2, GPM6A, GPNMB, GPX3, GRN, GSTM3, GUCY1A1, GUK1, GULP1, HMGN5, HRG, ID3, IDS, IER3, IFI6,
IFITM1, IGFBP2, IGFBP3, IGFBP5, IL13RA2, ITFG1, JUN, JUNB, KCNMA1, KMO, KNG1, LEF1, LGALS3BP, LGR5, LRRC17, LTA4H, LTBP1, LYN, MAGEA12, MAGEA3, MAGEA5P, MAGEA6, MAN1A1, MAN2B2, MAOA,
MATN2, ME1, MFAP2, MMP12, MMP9, MXI1, NCF2, NR4A1, NR4A2, NTS, NUPR1, OCA2, OS9, OVGP1, PDE1A, PLAGL1, PLBD1, PLD3, PPT1, PRKAR2B, PTCH1, PTPRO, QPRT, RAMP1, RBP1,
RGS5, RNASET2, S100A4, SCG2, SCNN1A, SDC2, SEL1L3, SELENOP, SERINC5, SERPINA3, SERPINA5, SERPINF1, SFRP4, SH3BGRL, SLC39A6, SORD, SPCS1, STC1, STMN2, TFPI, TKTL1, TMEM45A, TMOD1, TMT1A, TNFSF10,
TPD52, TPGS2, TSPAN7, TUSC3, TYROBP, UCP2, VAT1, VNN1, VWA8, WIF1

Down-regulated or lower (91):
ATMIN, SGK1, CKS2, KRT7, PTX3, MYO10, SYNCRIP, CAB39, TOP2A, UPP1, ABL1, GRWD1, NOP56, KLK5, CD79A, TYMS, AUTS2, FOSL1, HSPA8, UBE2C, AURKB, USP22, IRS2, HPGD, FHL2,
JADE2, MAT2A, CCNB2, CRK, NDEL1, PACSIN2, PCNA, H2AX, MARCKS, NNMT, TM4SF1, DNAJC9, JMJD6, MCAM, NIBAN1, NDC80, TGFBR2, INHBB, DCLK1, PDE4B, PCLAF, AURKA, NUP62, PMP22, CCNA2,
NOL11, XBP1, VCAN, DUSP6, CSE1L, MKNK2, MKI67, TIMM9, DDIT4, KRT15, TXLNA, MPRIP, SCAND1, FOXO3, ITGA6, TPX2, PLK1, POU2AF1, DUSP12, CCNB1, DKK1, TRAM2, KRT14, WEE1, ARHGAP29,
EAPP, SMAD3, DLC1, ATP1B1, SOX9, ADM, TIPARP, CDC20, EZH2, BAG3, PARP2, RIN2, PDGFA, SPRY2, DUSP4, MET
